Organism: Homo sapiens
Source: Enrichr library LINCS L1000 Chem Pert
Set type: genes differentially expressed after treatment with a drug or compound
Resource: https://clue.io/

Up-regulated or higher (10):
NR3C1, ALDH7A1, EXT1, ETF1, PIK3R4, HTR3A, NPAS2, COL11A1, IPO9, BAG3

Down-regulated or lower (19):
- ABCF3 (ATP binding cassette subfamily F member 3)
- ADAM10 (ADAM metallopeptidase domain 10)
- ADRB3 (adrenoceptor beta 3)
- APPBP2 (amyloid beta precursor protein binding protein 2)
- ATF7IP (activating transcription factor 7 interacting protein)
- BLK (BLK proto-oncogene, Src family tyrosine kinase)
- CAPRIN2 (caprin family member 2)
- CCNC (cyclin C)
- CD40 (CD40 molecule)
- CDK2 (cyclin dependent kinase 2)
- CYP2J2 (cytochrome P450 family 2 subfamily J member 2)
- GGA2 (golgi associated, gamma adaptin ear containing, ARF binding protein 2)
- GP2 (glycoprotein 2)
- GPATCH8 (G-patch domain containing 8)
- HCG4B (HLA complex group 4B)
- RALGDS (ral guanine nucleotide dissociation stimulator)
- RETREG2 (reticulophagy regulator family member 2)
- RRS1 (regulator of ribosome synthesis 1)
- ZYX (zyxin)

Set: CPC006 A375 6H-BRD-K35716340-12.0
